LJP006 HA1E 24H-CGP-60474-1.11
Homo sapiens, Enrichr library LINCS L1000 Chem Pert

Set type: genes differentially expressed after treatment with a drug or compound
Resource: https://clue.io/

Up-regulated or higher (168):
A2M ADCY1 ADD3 ADH1B AKR1C3 ALDH5A1 ANGPTL2 APOC1 APOE AQP1 ARHGAP25 ARHGAP32 BCL11A BIK BLNK BPIFA1 BTG2 C1QA C1QB CA2 CADM1 CD3D CD74 CD9 CDC50B
CDH11 CERS6 CFD CHI3L1 CHST1 CILP COL18A1 COL1A2 COL21A1 COL3A1 COL5A2 COL6A1 COL6A3 COLEC12 CP CPE CPM CSTA CTSC CTSK CXCL10 CXCL13 CXCL9 CXCR4 DENND1B
DLK1 DNAJC12 ECM2 EGFL6 EGR1 ENPP2 EPAS1 EPCAM EPHX1 ERAP1 EXPH5 F13A1 FBLN1 FCER1G FGFR3 FRY FXYD3 GLUL GPNMB GRIA2 GUSBP3 H1-2 H2BC21 H2BC5 HCLS1
HLA-DQA1 HSD11B1 HTRA1 IDS IFI6 IFITM1 IGFBP2 IL1A IL1R1 IL7R ITM2A JADE2 KCNJ2 LAMP3 LDOC1 LGALS3BP LOC100272216 LPXN LTBP1 LYN LYZ MAGI2 MAN1A1 MAN1C1 MAOA
MME MMP9 MXRA5 NR4A2 NTS P2RX5 PCOLCE PCOLCE2 PCSK1 PDGFRA PEG3 PLEKHB1 PLTP PRKAR2B PTN PTPRC RARRES2 RBP4 RCAN2 RGCC RGS16 RGS5 RNF128 SCG5 SCGB1A1
SCGB2A1 SCPEP1 SEL1L3 SELENBP1 SELENOP SERPINA1 SERPINA5 SERPINF1 SERPING1 SFRP4 SLA SLC6A8 SNX10 SOX2 SPARCL1 SPDEF SPINT2 SPON2 SSPN STC1 SULF1 TF TFDP2 TGFBR3 TIMP3
TMEM158 TMT1A TOX TPSAB1 TRBC1 TREM2 TSPAN13 TSPAN7 TWIST1 TYROBP VSIG4 VSNL1 VWA5A WFDC2 WIF1 XIST ZNF264 ZNF331

Down-regulated or lower (62):
DKK1, NXN, LAPTM4B, SYNCRIP, HOXC6, MELK, DLC1, PCNA, KEAP1, CCNA2, ABL1, CNOT7, DNAJB1, DEGS1, AHNAK, HOXA10, NET1, HMGCS1, PCM1, EIF4E, S100A7, JPT1, ADGRG2, TUBB4B, DEFB1,
POP4, SACS, HOXA5, SLC16A3, SLC7A1, PAX8, MRPS2, ATP1B1, CDH2, PLK1, USP1, TUBB3, IARS2, ZNF185, RCHY1, MET, CRYAB, LDLR, NNMT, PFKP, ACOT9, HSPA8, RAD23B, PTX3, TRAPPC3,
TM4SF1, KRT10, PLK2, TIPARP, TCIM, UBE2S, TNFRSF10B, GRSF1, FHL2, TIMM9, HMOX1, LXN
